Organism: Homo sapiens
Source: Enrichr library Sciplex Drug Perturbation Signatures 2025
Set type: genes differentially expressed after treatment with a drug or compound
Resource: https://jaspar.elixir.no/

Up-regulated or higher (500):
B4GALT5, EEF1D, YME1L1, SUMO2, CTCF, MBOAT2, RTN4RL2, SMAD3, CLSTN1, PTK2, ITFG2, RPSA, TGFB2, KRT18, USP15, LUZP1, EPB41L1, TRIM14, LMNA, GALNT1, LRRC41, PSMD1, EIF5AL1, PKM, TAOK1,
TEAD1, TUBB, KHSRP, TUBGCP5, KYNU, COPA, GET3, RGS20, PPRC1, SLX4IP, PDSS1, NAA25, MSH6, TCTN3, PHLPP2, UBE2D3, NUP35, FXYD5, WWTR1, YIF1B, OGDH, FANCC, UTP4, POLD3, ETFA,
SEL1L, CARMIL1, ZDHHC24, NSMCE1, NUDT19, HELLS, AKAP1, GTF2IRD1, LMNB2, METTL2A, IDI1, UCHL1, ITGB1, G3BP2, WDR45B, P4HB, SLC7A5, ALDH3A1, DPP3, PSMB7, SUPT5H, AP2A1, OTUB1, C2CD5, CASP8AP2,
ATP5MJ, MED15, GNG12, BAZ2B, KPNB1, SP2, PIP5K1A, ILF2, ZNF146, RFWD3, GAPDH, FNBP4, PDSS2, MARCHF7, RNF157, TPX2, SEC61A1, LSM14A, CALM1, STIM1, CWC27, RPH3AL, IGSF11, PRDX5, SLC2A6,
PDE10A, TSPAN3, XRCC5, COP1, TPM3, UBR4, KANSL2, KATNBL1, CEMIP, EMP2, CCND1, RSPO3, NXN, DHCR7, LNPK, SF3B3, MYC, PAN3, KRT7, SYNCRIP, METTL6, WDPCP, LASP1, VKORC1L1, CAMSAP2,
ATP5F1C, NBPF14, POU2F1, CCT3, ATG7, CNDP2, PPP1CB, ARHGEF12, AP2B1, SMC1A, EMC1, MUSK, ACSL3, PAFAH1B1, RSL1D1, LARP1, SSBP3, CTTNBP2NL, BSG, CHORDC1, VPS72, ACLY, SPTAN1, KIF13A, PLP2,
WSB1, MPG, MPRIP, MAP3K21, SLC25A3, RALA, COX5B, EEA1, U2SURP, MAP7, PRRC2C, TLE1, LTBP1, FRAS1, UBA2, SIRT1, MARK3, CMIP, TAX1BP1, RBBP6, AIMP1, UBXN7, CUX1, PCNX2, ASAP1,
TSEN2, CDC42BPB, UBE2R2, RPS12, TNS3, EIF3H, EIF4E, ASPH, NFIA, KIF20B, OSBPL1A, XPR1, KTN1, POLR2L, UBE4B, RCOR1, CHRNA5, ATP6V1E2, RPS6KC1, CLPTM1, HERC4, APRT, UBL4A, HACD3, UTP20,
SLC41A2, TOP6BL, NUP205, ROCK2, MYBBP1A, SMG7, SHOC2, USP1, VEZF1, MRTFB, FILIP1, NOL9, MAP3K5, RPS4X, FIRRM, LITAF, PM20D1, NUBP2, SF3A1, RPL31, IGF1R, ECPAS, MYRF, SYMPK, ENO1,
RPLP1, CNNM1, TACC2, DENND1A, BRD7, MIDN, INHBB, GRAMD1B, CLNS1A, PRKCI, ZBED5, VEGFB, FAR1, TCEAL4, ENTPD4, NUP58, CDC50A, SCRN1, DIAPH3, ANKRD27, EGLN1, SLC39A10, HSPBP1, GK5, GPX2,
TRAF3, GNB1, CUTA, NACA, PANK2, AKR1B1, PRDX1, NCAPD2, LRRC28, EMC10, CAPZB, COX8A, RHOBTB1, NRXN2, WDR33, CLIC1, CSGALNACT1, RPS5, RACGAP1, TMEM156, EXT1, MMS19, ZNF652, UBE2K, TOMM20,
WARS1, KPNA1, CCDC85C, RRP1B, GLRX3, NR6A1, LOC112694756, SLIT3, FANCI, ZNHIT1, BICDL1, FLNA, RPS21, GPRC5A, INAVA, CLIP1, HUWE1, RPS19, WDFY2, RERE, EGFR, SLMAP, ACER3, PHPT1, KLHL23,
ACTN4, CACNA2D1, KSR1, FTH1, RALGAPA1, ZEB1, PCNX4, MCCC2, HCFC1, OSBPL8, RAI1, GNPDA1, HEATR3, GCNT3, RALY, CCAR1, RRP7A, NBAS, CLU, AP1S3, HOMER2, R3HDM2, IPO9, NRG1, STIL,
ECE1, SCD, RNFT2, PLEKHM3, SLC67A1, BRI3BP, NHP2, LMNB1, XPO1, TRA2B, ZC2HC1A, PAFAH1B2, NCOR2, CENPB, MYOF, PDE4B, MCM4, HNRNPD, RDX, GPC6, QSER1, CCT7, FAM168A, SETD7, SFTPA2,
PGM2L1, MPDU1, SUZ12, AATF, YY1AP1, CDK6, SNRNP40, SERINC3, NDUFS1, CRTAP, PHLDB2, CALR, SMG1, GPHN, TOPBP1, DHX9, ARHGDIA, ANP32A, FBXO28, PTDSS1, TDG, KNOP1, DDX46, MAP4K5, ANXA1,
GOLGB1, AAAS, CRLS1, DDX6, ASH1L, HECW1, MTCH2, PPP5C, VCAN, RPS2, ROBO1, ACACA, PAICS, MAP1B, RPS7, PLEC, DNASE2, RNGTT, UBR3, EIF3I, PSIP1, RUSC2, FMNL2, ALDH1A1, CBFA2T2,
S100A10, CDC27, KDM6A, LARS1, ASXL1, STAT1, SUCLG1, HSD17B12, KCTD3, PACSIN2, NTN4, CAMK2G, WNT7B, KIF18A, BBX, LHFPL2, SLC45A4, GALNT10, COLQ, SQLE, CKAP5, PGRMC2, PCYOX1, POLK, IQCB1,
ARL3, TUBA1B, CENPP, KRT81, RBMS1, AKR1C3, IDS, LRRFIP2, CEBPZ, PBX1, HPS5, PCLAF, LIN54, RUVBL2, PRRC2B, UBE2G1, KNTC1, RAD9A, OSBPL9, ANP32B, POLA1, DNM2, SLC7A11, GRB2, TK1,
FANCL, TMEM123, VCL, PIEZO2, PRRC2A, SART3, IMMP2L, ZNF26, JMJD1C, CEP128, ABR, KIF16B, MROH1, TARS1, NCK1, KRT8, PRKRIP1, UQCC1, MAP4K3, DIAPH1, DEPDC5, TOP1, PUM3, RAB10, HSP90B1,
AKAP12, PITRM1, MYADM, PA2G4, ITGAV, TNPO1, NUP153, DNMT1, ABCC1, PAQR5, ZNF367, EFNA5, SELENOS, CYP4F11, NUSAP1, H2AZ1, CACNB4, ANLN, PCBD2, ALDH3B1, RC3H2, BRCA1, BTBD9, IGF2R, PALS1

Down-regulated or lower (500):
APPL2, ANKRD11, EML2, SNX8, PLD5, PLEKHA6, EPDR1, TFPI, AKIRIN1, PDPR, RASSF3, RICTOR, TXNRD1, PLA2G4A, YBX3, PRKCA, TTC28, ANO5, RNASE12, CELF1, PKP4, MYLK, P4HA1, ARHGEF2, BTG1,
DIAPH2, DNAJC1, KMT5B, PTBP3, PDXK, CERT1, RAPH1, ARID4A, TOB2, GPATCH8, IFT52, GOLT1B, MLXIP, RBM23, TTC21B, DLGAP4, TOP2A, ZRANB3, FBXO11, ANKRD44, AUTS2, FN1, NUP210, RPL13A, SARS2,
MSI2, DENND4A, EMSY, ATP2B1, ZSCAN5A, CASC3, SLC16A4, SLC23A1, IGF2BP3, ABCC3, CPNE8, RBM41, HIF1A, EYA4, ASPM, WDR35, CREM, ANKRD36C, GALM, ATXN10, AKR1C2, SYNE2, CLTC, PABPC1, NIPBL,
PDIA4, SP3, RNF121, GRB10, CHD9, MTCL1, THSD7A, NEDD4, PARP4, FLNB, ABCC2, SUSD1, CLASP1, ASCC3, PCED1B, PDE8A, KHDC4, ALCAM, PIGF, FIGN, ADGRG6, MGAT5, CHD3, ARL15, FRS2,
ADAM10, TOM1L2, GOLGA2, PRKAR1A, TOB1, ANK3, CREB3L2, TANK, SCN9A, CAPRIN1, ARHGAP26, ACBD3, NF1, ANKRD17, KLF6, SENP6, MYO1D, ZNF827, EXOC6B, LRMDA, NCOR1, MEF2A, HOXB3, ZZZ3, ANXA4,
VTI1A, MTA3, TMEM135, HSPA8, MED13L, ATP6V0A1, GATAD2B, RBM47, NDUFA10, PDE1C, NFX1, ANKFY1, GRIPAP1, CD44, CAMK2D, DHDDS, MCU, KLF7, SREBF2, P3H2, PTGR1, TANC1, TSPAN14, SLTM, TARBP1,
HECTD1, MAGT1, UBE3A, YWHAE, SCYL2, SECISBP2, PTPRG, EIF2S2, EIF3A, SETBP1, USP32, RBM6, ARID4B, KIAA0232, TGOLN2, TMSB10, ZMIZ1, CLCN7, SYT1, STAU2, AHNAK2, PALLD, PARD3B, SPECC1, RFX2,
ATOSA, PIK3C2A, AKT3, BRWD1, CCNYL1, ATE1, AGO2, AGFG1, YAP1, SETD5, WWC1, PLCB1, ARPC2, ELL2, SERPINB1, PARD3, CYP24A1, FCGBP, RPS6, ATRX, AKR1B10, ANKRD30A, KLHL5, RNF111, PTPRJ,
SYNJ2, APBB2, DYNC1H1, PRTG, CHST11, SANBR, SIK3, TM9SF3, NEBL, STK24, ATP1B1, STX8, EML1, SLC35F3, SMAD6, RASSF9, DENND4C, NEDD9, RPLP0, COX5A, SLA2, SLC4A7, FXYD6-FXYD2, PTPN4, RAP1B,
ROCK1, ILRUN, WWP1, ARHGAP42, VEZT, LPGAT1, MARCKS, SERGEF, SRGAP1, TPM2, HDAC8, FOXK2, ABHD18, PLD3, FBXW4, EHBP1, SNX9, KANTR, CDC42BPA, UBAP2, IKBIP, CNTN1, PHF21A, ARSD, ERC2,
FAM168B, UBN2, TMEM41B, NR2F2, UPF3B, MDM2, LPP, CSTPP1, ABCC4, ARFGEF1, IARS1, CNKSR3, FBXO42, ITCH, TVP23B, AOPEP, PAWR, TBL1X, NVL, STAT5B, SLC12A2, BCAS1, PTPN11, SPACA6, CLIP2,
EVI5, NAMPT, EPS8, RB1CC1, HMMR, B4GALT1, IQCJ-SCHIP1, SERPINE1, HNRNPU, KMT2C, USP34, TCP1, GCNT2, VPS13C, ATXN3, LMTK2, CMTM8, CTNND1, KCNT2, DDX10, TRPC4AP, SLC9A7, SPATA6L, KAT2B, RNF115,
MON2, CLOCK, TRIO, CMSS1, ANXA2, UBE2E2, NQO1, PDIA6, AP2S1, POLR3B, TGIF1, EXOC6, ACAP2, SLC25A5, PGAP2, PSPH, MUC5B, ZNF638, RIN2, KMT2E, RAP1GAP2, MED13, NUMB, HDLBP, VPS13D,
GTF2I, ERMP1, NIPSNAP2, RAB3GAP2, SINHCAF, RNF216, FTO, GPCPD1, CRIM1, MARCHF5, SLC39A9, FGL1, MKI67, PBX3, SLC38A2, PMM2, DNM1, TRIM33, MVP, GULP1, WDR41, RALGAPA2, CHCHD2, SHANK2, CNTNAP3B,
TBC1D8, PKN1, RPS6KA3, PIAS1, RNF145, GSR, IQGAP2, MORF4L1, S100A4, DUSP16, SLC22A3, ZBTB20, ACADVL, RHPN2, CTTN, GCLC, MYO18A, TAF1, ARID1B, GNAQ, DCP1A, BIRC6, TRERF1, GLS2, PTPRA,
WNK1, TPR, ERBB3, CLINT1, DNAAF9, MFF, CENPF, ZBTB38, NRCAM, TUT4, CEACAM6, CNOT1, CA12, PRAG1, BMPR1B, MUC5AC, KIFC3, RBFOX3, IGF2BP2, CACNA1D, PPP3CA, HIBADH, NRP1, RBPMS, PPP2R2C,
KHDRBS1, CSNK2A2, SRSF3, EML4, TNKS, PCDHB16, MAP3K10, ZNF236, DCDC2, HECTD4, SAP130, CDYL, THRB, SCAF11, CDK13, ARHGAP5, GIGYF2, TAF1B, DIS3L, ZFAND6, SCFD1, SLC22A23, BRIP1, MLLT3, CNTNAP3,
LAMC1, CTSD, RORA, PIKFYVE, YWHAQ, R3HDM1, SPAG9, PARD6B, CPLANE1, CST1, MYO1E, LRP8, HM13, CALCOCO2, MAP4K4, SUCLA2, DSG2, KIAA0319L, ARID1A, VMP1, ARIH1, ABTB3, FHIT, XIAP, RAB11FIP3,
SMURF1, EPB41L2, SEZ6L2, ANKRD28, IGSF1, YIPF4, HNRNPC, NFAT5, TASP1, AFF1, AHI1, LARP4, ANXA11, NFATC3, RANBP2, DDB2, TLE5, STXBP3, DHRS7B, CAPN2, DOCK10, CCNY, RPL29, USP47, CP,
POLG2, FRYL, RUBCN, IBTK, MKLN1, RPL30, FAM107B, AGAP1, NCOA2, RPS9, TMEM245, RPS11, MAPK6, SH3D19, USPL1, SH3RF1, EIF4G3, PCDH9, MAGI3, GRAMD1A, MPP2, BMERB1, TASOR2, COPE, PUM2

Gene list: A549 FLLL32 1ΜM 24H
